Gene set: MCF7 RAMELTEON 10UM 24H
Species: Homo sapiens
Database: Enrichr library Sciplex Drug Perturbation Signatures 2025
Set type: genes differentially expressed after treatment with a drug or compound
Resource: https://jaspar.elixir.no/

Up-regulated or higher (496):
AAGAB ABCA3 ABCC5 ABHD3 ABL1 ABTB2 ACSL3 ACTR2 ADAM10 ADAMTS19 ADAR AFDN AFF4 AGAP1 AMBRA1 ANK3 ANKIB1 ANLN AP4E1 APPBP2 AQR ARFGEF1 ARHGAP5 ARID5B ARL15
ARPP19 ATAD2B ATP1A4 ATP6V0E1 ATXN2 AXIN1 BAZ2A BCAR1 BCL2L13 BIRC6 BMP7 BMPR1A BMPR2 BPTF BRCA2 BRD10 BRWD1 C2CD3 CACNG4 CALCR CAMK2D CAMTA1 CAPN7 CD2AP CDH15
CDK5RAP2 CERS6 CFAP97D1 CHD3 CHD4 CHD9 CHPF CHST11 CIZ1 CKAP5 CLIP1 CLUH CNKSR3 CNOT4 COX19 CREBBP CRIM1 CTNNA3 CTNND2 CUX1 CXXC5 CYRIB DAAM1 DCLK1 DHDDS
DHTKD1 DIAPH1 DIAPH2 DIS3L2 DLG1 DLG5 DLGAP3 DNAJC15 DNAJC22 DNASE1 DNMBP DOCK6 DPM1 DPP8 DPY30 DTNA DTNBP1 DTYMK ECPAS EEIG1 EEIG2 EIF2AK2 EIF4G1 EIF4G3 ELOF1
ELOVL2 ELP2 EML3 EML5 ENO1 ENOX2 ENTREP1 EPHA6 EPS15 EPS15L1 ERBIN ERRFI1 ESR1 EXD3 EXOC1 FAF2 FAM120AOS FAM193A FAM193B FANCI FANCL FARS2 FBH1 FBXO11 FDPS
FOXN3 FOXO3 FRS2 FUBP1 FUT8 FYCO1 GARRE1 GATAD2A GATAD2B GLCCI1 GLG1 GNB1 GNB2 GNGT1 GREB1 GRHL2 GRTP1 GSE1 GSK3B GTF2I GTF3A GUSB GYS1 H1-0 H2AC6
H2BC5 HEATR5B HEATR6 HECTD4 HELZ HERC2 HMCN1 HMGB1 HMGN1 HNRNPA2B1 HNRNPAB HS6ST3 HSP90B1 HSPH1 IFI27 IFI6 IFIH1 IFT122 IL17RA INTS14 INTS4 IQGAP1 IRS1 ITCH ITPR2
ITSN2 JMY JUND KANSL1 KDM3B KDM4A KDM4B KIAA0232 KIDINS220 KIF21A KIF5B KRT18 KRTAP11-1 LAMP2 LARGE1 LARP1 LEMD2 LGALS12 LLGL2 LMAN2 LMNB1 LMX1B LNX1 LONP1 LRBA
LRRC69 LSM14A LTBP1 LUC7L MAD1L1 MAGI3 MAN1A2 MAP3K1 MAP3K2 MAP3K3 MAP3K7 MAP7 MAPKAP1 MARCKSL1 MAST4 MAZ MB21D2 MBD4 MBNL1 MED12L MED13 METAP2 METRN MGRN1 MIPEP
MKI67 MLLT6 MPP2 MREG MRPL20 MSI2 MTCL2 MTG2 MTMR12 MTR MYH14 MYO1B MYO9A N4BP2L2 N4BP3 NACC2 NCAPG2 NCOA3 NCOR2 NF1 NFATC2IP NFIB NIPBL NIPSNAP2 NMD3
NMT1 NOCT NOL10 NOS1AP NPEPPS NR6A1 NRBP1 NRCAM NRDC NSMAF NSMCE2 NT5DC3 NUP160 OAS3 OSBP2 OSBPL11 OSBPL2 OSGIN2 OSMR PACS1 PARD3 PARD6B PARP14 PARP6 PATJ
PBRM1 PCDH7 PCSK2 PDS5A PDXK PGR PHC3 PHIP PIGB PIK3R1 PITRM1 PITX1 PKM PKP4 PLA2G12A PLCB4 PLCXD3 PMEPA1 POC5 POLR2A PPM1E PPM1K PPP4R3B PPP6C PRKAR1B
PRKCE PRKG1 PRPF40A PRPF8 PRR14L PSMA3 PSMD1 PSMD2 PSME4 PTBP2 PTK2 PTPN14 PTPRG R3HCC1L R3HDM1 RAB11FIP1 RAB31 RAB3GAP1 RAB7A RABEP1 RABGAP1 RAD9A RALGAPA1 RALGAPA2 RANBP17
RC3H1 RCL1 RCOR3 RDX RELL1 RERE REST RGS17 RGS6 RHOA RHOBTB3 RHOD RIPOR3 RNF181 RNF38 ROCK1 RPN1 RPRD2 RPS28 RPS6KA3 RRAS2 RRBP1 RSU1 RTN3 RXRA
S100PBP SACK1B SATB2 SBNO1 SCAF8 SCARB1 SCFD2 SDC1 SEC16A SEC24B SEMA4D SERPINA2 SESTD1 SET SETD5 SFXN2 SHISA5 SHISA9 SIDT1 SKA3 SLC22A15 SLC26A2 SLC39A11 SLC39A6 SLC52A2
SLC7A6 SMC4 SNRPC SNTB2 SOS1 SP100 SPAG9 SPATA20 SPATA2L SPATS2 SPATS2L SPIRE1 SPTSSB SQLE SRGAP1 SRPK1 SRPK2 SRRM1 SRRM2 SSH2 ST6GALNAC2 ST8SIA6 STARD10 STAT1 STK24
STK38 STK39 STRBP SULF2 SUPT3H SYBU SYK SYNCRIP SYTL4 TACC1 TAF15 TAF2 TANC2 TAOK1 TAX1BP1 TBC1D5 TBC1D9 TBC1D9B TBL1XR1 TCF25 TCF3 TECPR2 TENT2 TESK2 TET2
TGFB2 THRB THSD4 TMEM150C TMEM167A TMEM222 TMEM44 TMEM54 TMEM64 TNFAIP8 TNKS TNPO3 TNRC18 TP53 TPR TRIM33 TRIM37 TRIO TRPS1 TSPAN13 TSPAN17 TTLL10 TUBD1 TUBGCP2 UBE2E1
UBE2G1 UBE2G2 UBE2H UBE2K UBE2R2 UBR1 UBR4 UBR5 UFL1 UGCG UGGT2 USP1 USP32 USP34 USP54 UVRAG VPS13A VPS13D VPS26A VPS53 VPS8 WAC WDR20 WDR25 WWC1
XIAP XKR6 XRCC5 YES1 YME1L1 YWHAQ ZC3H4 ZC3HAV1 ZCCHC7 ZDHHC21 ZHX2 ZMIZ1 ZNF124 ZNF217 ZNF43 ZNF703 ZNF75D ZSWIM5 ZSWIM7 ZYG11B ZZEF1

Down-regulated or lower (500):
ABLIM1, ACBD6, ACTG1, ACTN4, ADCY1, ADNP, AGO2, AGR2, AHCYL2, AK1, ANKMY1, ANO10, ANP32A, ANXA2, AP1M2, AP2M1, APBB2, AREG, ARF4, ARHGAP10, ARHGAP21, ARHGDIA, ARID1B, ARL6IP1, ARSG,
ASAP2, ASPM, ATF7IP, ATP2A2, ATP5F1E, ATP5PD, ATP9A, ATRNL1, ATXN1, AUTS2, BAZ1A, BBLN, BCAS1, BCAS3, BCAS4, BCL11B, BCL2, BOD1L1, BRD4, BRI3BP, BRIP1, BTBD9, C2CD5, CADM1, CALM2,
CANX, CAPRIN1, CAPZA1, CAPZB, CARMIL1, CARS1, CASK, CBFA2T3, CBX3, CCDC125, CCDC47, CCDC57, CCDC85B, CCND1, CCNF, CCNI, CCT3, CD24, CD59, CD81, CDC42BPB, CDC42SE2, CDKAL1, CDR2, CDYL,
CELSR2, CEMIP2, CEP128, CFH, CHD6, CHD7, CHLSN, CLASP1, CLPTM1, CLTC, CMC2, CNIH4, CNPY2, COL4A5, COMMD1, COMMD10, COX15, COX6C, CRIP2, CRK, CSNK1A1, CST3, CTNNB1, CTSD, CYBA,
DBNDD1, DCAF7, DCAKD, DCDC2, DCP2, DEPDC1B, DICER1, DIDO1, DIP2C, DLC1, DNAJC2, DOCK1, DPH6, DPY19L4, DSCAM, DSPP, DTD1, EEF1A2, EEF1D, EEF2, EHBP1, EIF3I, EMC3, ENAH, ENOSF1,
EP300, EPHA4, ERBB3, ESRP1, ESYT1, ETF1, EXOC4, EXOC5, EZH2, EZR, FANCA, FBXL17, FBXL20, FBXO28, FBXW4, FBXW7, FER, FERMT2, FIS1, FMN1, FOS, FOXA1, FTH1, FUT9, FXYD3,
G6PC3, GALNT10, GALNT11, GALNTL6, GAN, GANAB, GAPDH, GATD1, GDI2, GFRA1, GLRA3, GNA14, GNAQ, GOLGA2, GPATCH8, GPHN, GPR157, GRB2, H2AJ, HADHA, HAT1, HDAC2, HDAC8, HDLBP, HID1,
HIF1A, HIVEP3, HNRNPC, HNRNPR, HNRNPU, HP1BP3, ICA1, IGF2R, IGFBP5, IGSF1, INPP4B, IQANK1, IRF2BPL, ITGAV, ITGB4, ITPRID2, IWS1, JMJD1C, JUP, KAT6B, KDM5B, KIF1C, KLF7, KMT2A, KNTC1,
KPNB1, KRT19, KYNU, LARP4, LCOR, LCORL, LDLR, LDLRAD3, LOC112694756, LPCAT1, LRIG1, LRMDA, LRPPRC, MACC1, MACROD2, MALRD1, MAP2K4, MAP2K5, MAP3K20, MAP4, MAP4K4, MAP4K5, MAPT, MARK3, MBTD1,
MCCC2, MCM4, MCU, MDM2, MECP2, MED13L, MGMT, MIA2, MLEC, MMAB, MOSMO, MPRIP, MROH1, MRPL13, MRTFA, MTDH, MYCBP2, MYH9, MYL6, NACA, NAP1L1, NAV2, NCAM2, NECAB1, NECTIN2,
NEDD4, NEDD4L, NF2, NFATC2, NLK, NOP53, NOP58, NPAS3, NPM1, NRP1, NT5C2, NUCKS1, NUFIP2, NUMA1, NUP188, NUP214, NUP88, OSBPL1A, PCBP2, PCED1B, PCNX4, PDIA4, PDPR, PDXDC1, PFN1,
PHB1, PHF14, PIP4K2A, PITPNC1, PKN2, PLCB1, PLEKHA6, PLEKHA7, PLXDC2, POLE2, POLR1A, POLR2L, PPP1R12A, PPP2R2A, PPP6R3, PRICKLE2, PRIM2, PRKAR2A, PRKDC, PRLR, PRMT3, PSEN1, PSMC5, PSMC6, PTBP3,
PTCD3, PTGES3, PTPN1, PTPN4, PTPRK, PTRH2, PTTG1IP, PUM1, PXDN, RABGAP1L, RACK1, RAI1, RALGPS2, RANGAP1, RAP1A, RBFOX2, RBM39, RBM8A, RCOR1, RNASE1, RNF13, RNF130, RNF138, RNF149, RNF213,
RNF216, RNGTT, RO60, RPL10A, RPL11, RPL12, RPL13A, RPL15, RPL18, RPL18A, RPL23A, RPL26, RPL27A, RPL28, RPL30, RPL31, RPL32, RPL34, RPL35, RPL35A, RPL37, RPL38, RPL4, RPL7, RPL7L1,
RPL8, RPLP0, RPLP1, RPLP2, RPS11, RPS12, RPS14, RPS17, RPS18, RPS19, RPS2, RPS21, RPS24, RPS27A, RPS29, RPS3, RPS5, RPS6, RPS6KA5, RPS7, RPS8, RPS9, RPSA, RSBN1, RTF2,
S100A11, SCAMP2, SCAPER, SCD, SCD5, SCMH1, SDHB, SDK1, SELENOI, SEMA3C, SERINC3, SERPINA3, SETDB1, SGPP1, SH3KBP1, SHANK2, SIPA1L1, SLC19A1, SLC1A5, SLC2A10, SLC38A1, SLC7A5, SLX4IP, SMARCA2, SMARCA4,
SMARCC1, SMG6, SMIM14, SMIM44, SMURF1, SMYD3, SND1, SNRPB, SNX29, SPIDR, SPPL3, SPTLC2, SSR1, ST3GAL3, ST8SIA4, STARD13, STYXL1, SUMF1, SUMF2, SUPT6H, SVIL, SYCP2, SYNGAP1, SYNJ2, TAC4,
TACC3, TACSTD2, TEAD1, TFDP2, TFF1, THOC2, THOC7, THRAP3, TIAM1, TLK2, TM7SF2, TMCC1, TMEM132A, TMEM164, TMEM178B, TMEM245, TMTC2, TOMM20, TOP2A, TOP2B, TPM3, TPM4, TPX2, TRA2A, TRAPPC9,
TRIM25, TRIM28, TRIQK, TRPM7, TSC22D1, TTC3, TTC39B, TUBB, TUFM, UBA1, UBA52, UBAP2, UBC, UBE2Z, UBN2, UBTD1, UBTF, UGGT1, UQCR11, UROS, USP36, USP37, USP7, VDAC2, VKORC1L1,
VPS35, VPS41, WAPL, WASHC5, WDR33, WWOX, XPO1, XPO5, XPOT, YWHAB, YWHAZ, ZC3H18, ZC3H3, ZDHHC20, ZMYND8, ZNF146, ZNF148, ZNF260, ZNF609, ZNF638, ZNF652, ZNF721, ZNRF3, ZRANB3, ZSWIM6
